Set: BD-04-NG34_0.01uM
Species: Homo sapiens
Database: Harmonizome dataset NIBR DRUG-seq U2OS MoA Box Gene Expression Profiles
Description: Dose=0.01uM, Azd-7762, DNA Repair Inhibitor;Checkpoint Kinase 1 (Chk1) Inhibitors;Checkpoint Kinase 2 (Chk2) Inhibitors targeting CHEK1, CHEK2 (Novartis, 11152667)
Link: https://pubchem.ncbi.nlm.nih.gov/compound/11152667
Set type: drug perturbation
Association: gene-drug perturbation associations by differential expression of gene following drug perturbation
Measurement: gene expression by RNA-seq

Increased expression (3):
- PLD6 (phospholipase D family member 6)
- CXCL8 (C-X-C motif chemokine ligand 8)
- VIM (vimentin)

Decreased expression (5):
TRIAP1 SNAPC5 NDUFA8 BLVRA GTSE1
